Gene list: MAST4 knockdown 96h A549
Species: Homo sapiens
Database: Enrichr library L1000 Kinase and GPCR Perturbations
Set type: genes differentially expressed after knockdown, knockout, mutation or overexpression of the named gene
Resource: https://clue.io/

Up-regulated or higher (300):
ABCA11P ABCD1 ABT1 ACO2 ACP2 ACTR5 ADAM3A ADAMTS12 ADRA1A ADRA2C ALPK1 ANGPTL8 APEH AREG ARPC5 ARSD ART1 ASB8 ASMT ATG101 ATP5F1D ATP6V1B1 BCL2L10 BOLA1 BRIP1
BTF3P11 BUB1 C19orf73 C5AR1 CABP2 CACNA1H CADM3 CAMK2A CBARP CCDC33 CCDC40 CCR8 CD2BP2 CD68 CD80 CDADC1 CDKL5 CENPI CFAP68 CHAT CHRNA4 CHST4 CMTR1 COA4 COPS4
CRACDL CRHR2 CRLF2 CRTAC1 CRYBA4 CRYBB2 CSNK1G1 CSTB CTAG2 CYSLTR1 DAP3 DAPP1 DESI1 DGCR2 DIO2 DISC1 DOT1L DRICH1 ECSIT EEF2 EIF4E2 EIF5A EPS15L1 ERN1 EXOSC1
FABP3 FAM90A1 FARS2 FASN FASTKD3 FASTKD4 FBXL18 FGF22 FH FILIP1L FKBP14 FKBP4 G6PC2 GADD45GIP1 GAST GBX1 GDNF GEMIN7 GNAT1 GNB1L GNL1 GNRH2 GPR161 GPR162 GPR21
GTF2A1 GUCY2D HAMP HAUS7 HBBP1 HEG1 HNRNPF HOXA6 HPS6 HSD17B2 HUS1 IAPP IARS1 IDH2 IFNA10 IFNA7 IFNA8 IGSF9B IL12B IL22RA1 IL25 IL2RG IL36R INHA INSRR
INTS1 ITSN1 IVD KCNA6 KCNJ5 KCNQ3 KCNS1 KDSR KIF25-AS1 KIR2DL4 KIR2DS3 KIR3DL3 KLHDC2 KLHL22 LDOC1 LILRA5 LLGL1 LMX1B LOC100130741 LOC100134713 LOC100272228 LOC100287387 LOC100507619 LOC155060 LOC399904
LOC92249 LZTS1 MAGEB3 MAP2K7 MAPKAPK5 MAPKAPK5-AS1 MASP1 MC1R MC3R MCF2 MDFI MECP2 MED20 MED22 MED27 MGC2752 MIA3 MIER2 MORC2 MREG MRPS18A MRS2 MTNR1A MTRF1L MUM1
MYH7 NCAM2 NDUFAF4 NDUFV2 NEIL1 NEUROD6 NGDN NOP14-AS1 NOSIP NPFFR1 NR0B2 NR1H2 NR2F6 NRIP2 NTN3 OCM2 OPRK1 OR10H3 OR12D2 OR2B2 OSBPL10 OSM P2RY4 P2RY6 PAX3
PAX7 PCCA PCDH11X PCDHA5 PCDHB17P PDE4A PDE8B PDHX PDX1 PKD2L2 PLA2G10 PLA2G1B PMEPA1 PNPLA2 PODNL1 POU4F2 PPP1R37 PRAMEF10 PRAMEF11 PRAMEF12 PRPH2 PRY PSMA5 PTPRU RAB40AL
RAB9BP1 RAC1 RAG2 RARS1 RBX1 RCVRN RPL10 RPUSD2 RSU1 RUSC2 RUVBL2 S100A5 S1PR2 SCNN1A SDF2L1 SEMG2 SERPINA3 SGK1 SHH SIGLEC9 SIX5 SLC10A2 SLC17A7 SLC35A1 SLC35E1
SPAG8 SPATA31F2P SPIN2A SPTB STAT5A STON1 TAB1 TBX10 TCP10L TEX13B TEX15 TF THAP4 THPO THRA TIMM23 TMEM186 TMEM187 TNIP3 TRHR TRIP11 TRMU TRPM1 TSPAN8 TTC12
TTC38 TTLL5 TUBA3C TXNIP UBE2L3 UBTD1 ULBP1 ULK2 UPK2 UROD USP22 VCX2 WHRN YIPF4 ZBTB22 ZC3H7B ZKSCAN5 ZNF205-AS1 ZNF234 ZNF282 ZNF355P ZNF580 ZNF613 ZNF768 ZNF778

Down-regulated or lower (300):
ABCA12, ABCC6, ACADVL, ACSM1, ACTL7A, ACVR1B, ADAM17, ADAP1, ADGRE1, ADM, ADRB3, AKR1B1, ALDH8A1, AMIGO2, ANXA2, ANXA7, APBA1, APOL6, APTX, AQP2, ARHGAP33, ARL2, ASPH, ATP1B1, ATP2A1,
ATP5ME, ATP6AP1, ATP8A2, ATXN3, AURKAIP1, AVL9, BAZ2A, BCL2, BCOR, BMPR1A, BMPR1B, BRWD1, CACNG2, CACTIN, CAV1, CBL, CCDC85B, CCDC9, CCDC93, CCNT2, CCT5, CEBPB, CFAP74, CHRD, CKAP5,
CLCC1, COL8A1, COLEC12, COX8A, CRNKL1, CT55, CUL4A, CYP4F3, CYTH1, CYTH2, DAPK3, DBR1, DCTN2, DDAH1, DDI2, DDR1, DDX47, DGKD, DHX57, DIPK1A, DMWD, DNAJC6, DND1, DOK4, DPYSL2,
DR1, DYRK1A, DZIP1, EEF1A2, EIF2B1, EIF3K, EIF4EBP2, EIF4G2, EIF5, ELOVL1, EMSY, ENOPH1, EWSR1, EXOSC2, EXOSC4, F11R, FAM110D, FAM168A, FAU, FLJ11710, GAA, GABPB1, GABRG3, GABRQ, GCNT2,
GFM1, GJA1, GJC2, GMCL1, GPR132, GRAP2, GRM4, GTF2H1, GUCA1B, HAPLN2, HERC3, HIC1, HLCS, HNRNPDL, HNRNPK, HRH3, HSPA9, HTN1, HYI, IDH1, IER3, INHBC, ITGAE, ITGB5, ITSN2,
JAK3, KAT6B, KCNC2, KPNA5, KREMEN2, KRT2, KRT23, KRT81, KRTAP5-9, LANCL2, LEPR, LGALSL, LIMD1, LMNA, LNPEP, LOC81691, LRPPRC, LRRFIP2, MAB21L4, MAP6D1, MAX, MCPH1, MDM4, METTL16, MEX3C,
MID1, MIR622, MLH1, MLX, MNMIP1, MON2, MRE11, MRPL13, MRPS12, MSL2, MTMR14, MTNR1B, N4BP2L1, NAA16, NACA2, NCBP1, NDRG4, NDUFA9, NME1, NOC4L, NOL10, NOP10, NPAT, NPTX2, NSL1,
NT5M, NTRK2, OCRL, ORC2, OSBPL3, OXA1L, OXSR1, PAK2, PAK4, PAPSS2, PARP6, PC, PCSK2, PDGFRB, PDIA2, PEG10, PELI2, PEPD, PFKFB3, PFN1, PGAP6, PHKA1, PIDD1, PIK3R4, PLA2G3,
PLEKHA5, PLK4, PLSCR4, POLR2L, POMT1, PPIB, PPL, PRKN, PRKY, PRM2, PRMT2IP, PROCR, PTPN14, PUF60, R3HCC1L, RAB5B, RABL3, RAD51AP1, RAD51D, RAN, RASGRP2, RBBP4, RBM5, RGCC, RND3,
RNF126, RNF138, RNF141, RNMT, ROBO4, RPL39, RPS4Y1, RRP12, SARAF, SCGB1D2, SCGB2A1, SCGN, SDC1, SELE, SENP6, SIL1, SIRPB1, SLC17A1, SLC17A5, SLC25A37, SLC25A40, SLC2A1, SLC35B1, SLC38A1, SLC38A6,
SLC39A9, SLC7A5, SMCP, SNRNP27, SNX19, SNX4, SOAT2, SON, SP3, SPTBN1, SRSF7, SSTR1, STAB1, STK11, STOML2, STRA6, STUB1, SYT1, TBC1D22B, TBL1Y, TCF15, TFEB, TIMELESS, TIMP1, TLK1,
TLR6, TM9SF4, TMEM209, TMEM238L, TRAF2, TRAF6, TRAPPC3, TRIM21, TRIM37, TSPAN3, TYRO3, UBFD1, UBOX5, UCHL1, USP25, UTP20, VAC14, VIM, VPS26C, WDR43, WEE1, YY1AP1, ZNF609, ZNF696, ZSWIM1
